Gene set: BRD-K51556300_-666_A375_6.0_h_10.0_um
Species: Homo sapiens
Database: Harmonizome dataset LINCS L1000 CMAP Signatures of Differentially Expressed Genes for Small Molecules
Set type: small molecule perturbation
Association: gene-small molecule associations by differential expression of gene following small molecule perturbation
Measurement: gene expression by L1000 assay

Increased expression (67):
- 1060P11.3
- ABCA2 (ATP binding cassette subfamily A member 2)
- ADIRF (adipogenesis regulatory factor)
- AQP1 (aquaporin 1 (Colton blood group))
- AZGP1 (alpha-2-glycoprotein 1, zinc-binding)
- CD38 (CD38 molecule)
- CEMIP (cell migration inducing hyaluronidase 1)
- CHI3L1 (chitinase 3 like 1)
- CLC (Charcot-Leyden crystal galectin)
- CLDN3 (claudin 3)
- CRABP2 (cellular retinoic acid binding protein 2)
- CTBP2 (C-terminal binding protein 2)
- DCN (decorin)
- DNAJC12 (DnaJ heat shock protein family (Hsp40) member C12)
- DYRK3 (dual specificity tyrosine phosphorylation regulated kinase 3)
- EEF1A2 (eukaryotic translation elongation factor 1 alpha 2)
- EML3 (EMAP like 3)
- EPAS1 (endothelial PAS domain protein 1)
- EPHX1 (epoxide hydrolase 1)
- FADS1 (fatty acid desaturase 1)
- FADS2 (fatty acid desaturase 2)
- GLRX (glutaredoxin)
- GOLGA4 (golgin A4)
- GREM1 (gremlin 1, DAN family BMP antagonist)
- GSDMB (gasdermin B)
- H1-0 (H1.0 linker histone)
- HBB (hemoglobin subunit beta)
- HERPUD1 (homocysteine inducible ER protein with ubiquitin like domain 1)
- HYOU1 (hypoxia up-regulated 1)
- IGKC (immunoglobulin kappa constant)
- IGKV4-1 (immunoglobulin kappa variable 4-1)
- ITM2C (integral membrane protein 2C)
- JCHAIN (joining chain of multimeric IgA and IgM)
- KRT18 (keratin 18)
- LGALS1 (galectin 1)
- LIMCH1 (LIM and calponin homology domains 1)
- LXN (latexin)
- MAP7 (microtubule associated protein 7)
- MCAM (melanoma cell adhesion molecule)
- MEST (mesoderm specific transcript)
- MMP9 (matrix metallopeptidase 9)
- MT1M (metallothionein 1M)
- NEBL (nebulette)
- NNMT (nicotinamide N-methyltransferase)
- PAPSS2 (3'-phosphoadenosine 5'-phosphosulfate synthase 2)
- PCK1 (phosphoenolpyruvate carboxykinase 1)
- PDE4B (phosphodiesterase 4B)
- PON3 (paraoxonase 3)
- PPP1R3C (protein phosphatase 1 regulatory subunit 3C)
- PRG2 (proteoglycan 2, pro eosinophil major basic protein)
- PRUNE2 (prune homolog 2 with BCH domain)
- QPCT (glutaminyl-peptide cyclotransferase)
- RAI14 (retinoic acid induced 14)
- RGCC (regulator of cell cycle)
- RHOB (ras homolog family member B)
- SCGB1D2 (secretoglobin family 1D member 2)
- SERPINB9 (serpin family B member 9)
- SLC1A1 (solute carrier family 1 member 1)
- SLC39A8 (solute carrier family 39 member 8)
- SOCS2 (suppressor of cytokine signaling 2)
- TNFAIP6 (TNF alpha induced protein 6)
- TPD52 (tumor protein D52)
- TPD52L1 (TPD52 like 1)
- TUBB2A (tubulin beta 2A class IIa)
- VAMP1 (vesicle associated membrane protein 1)
- XBP1 (X-box binding protein 1)
- ZDHHC11 (zDHHC palmitoyltransferase 11)

Decreased expression (26):
CPVL IL1R2 PLTP TMEM97 FXYD3 SFRP1 ELK3 F13A1 CCND1 GOLGA8A SPEN TSPAN8 TNFSF10 NAV3 DHRS2 KRT17 SCML1 PTPRZ1 AIM2 ADGRL2 RXRA MXRA5 SERPINB2 IFI16 PSMD10
NREP
